Organism: Homo sapiens
Source: Harmonizome dataset LINCS L1000 CMAP Chemical Perturbation Consensus Signatures
Set type: small molecule perturbation
Association: gene-small molecule associations by differential expression of gene following small molecule perturbation
Measurement: gene expression by L1000 assay

Increased expression (205):
HELLS MTR UBAP2 DENND3 FANCI SHCBP1 CERS4 SLC24A3 KIF3A CRYBG3 MKNK2 USP8 GPR157 AVPI1 IZUMO4 DCUN1D2 AFF2 SPR SOBP CTNND2 PTGER4 TTC23 RAB21 RAB20 TUBBP5
ADAMTS5 NR2F2 BMP2K PDZD8 PIK3C2B HTR3A REEP4 PPCDC NDRG4 TACC2 NUDT9 MRPS11 ARIH1 OAS3 POU2F1 IL22 IKBKG DSC2 WBP4 PTPRS PUDP LIMK2 CPSF6 FLT4 AEN
TRAIP IRGQ MBNL2 CDC42EP4 MTUS1 TLN2 ATXN7 MAN2A2 ZSCAN2 DAAM1 MPHOSPH9 EBF2 CHRNA10 BRCA2 CNOT2 GINS3 EBI3 IL21R UNC45A FAM174B RUFY3 CRYBG1 IL18R1 GAREM1 EPB41L3
CCP110 ZFC3H1 SLC35D1 NUDT18 PDIA5 STRADA C10orf95 PGBD5 PPY NSMCE4A SYT11 GARRE1 IL33R NOL8 SLC4A8 WIPI1 PTCH1 TMPRSS5 BRCA1 TULP3 ZNF446 KXD1 SASH1 ASRGL1 KAT6B
UGDH TIAM2 CEP162 PLA2G1B CAPN11 MIA3 SLC8B1 CD55 PLCE1 SRGAP3 PCBP3 PLEKHM1 JADE3 NPR1 FAM174C HAUS7 SLC18A1 PNLIPRP2 UAP1L1 ZSCAN5A COMMD4 PSPC1 SAP30BP CTRL BNC2
NR4A1 FASTKD5 FOXJ3 CEP57 CELA2B LAMA2 ACTMAP EDEM1 PCDH1 CHRNA5 TTLL5 CADM1 HNF4A PPP2R2D PALMD LGALS3BP GLA DNPEP INTS11 OSR2 SORL1 TBC1D31 OCRL ARMH3 STXBP6
APBB3 RUNX1 INS ITPKA ENDOG GPR4 CD80 UPK3A SAXO6 RAB32 POLH BTBD1 TBC1D9B MYO5C WNT8B NYX BATF3 BAZ2A DDX42 ABCC5 TRMO CELA2A HMHB1 PLAG1 COX5A
PIN1 OAS1 TOR1A SLC26A2 PLA2G7 PIGZ THTPA AJAP1 NAA16 ZNF706 KCNK12 GALNT6 HOXC6 IFNAR2 VWA8 ALLC TMF1 MAMLD1 SAMD4A CRLF2 NAT9 FDXR ATG16L1 BCAT2 ERC2
MCMBP SERPINA1 MTF2 NOP14-AS1 POF1B

Decreased expression (205):
GLOD4, ACTR3, UBE2C, RYK, CISD1, TMEM248, POTEKP, LEPR, ACAN, COX8A, PSMB6, HERC2P3, AFF3, RDH16, PSMB1, TBC1D1, LBH, PDGFC, STYXL1, CYTL1, VEGFC, C8A, GRHPR, ARCN1, CRMP1,
ARNT2, MED20, COL6A3, UBE2G1, DLX5, KRT33B, C9, STK32B, GPD2, HPX, ADD2, NUDT3, CYP2E1, NMU, PSMB2, CHMP3, KCNMA1, SMARCA1, FCMR, PIGK, SERPINE2, RBM4B, SLC25A24, ENG, DLG2,
RBFOX2, SUN2, CYP2C8, OPCML, ITGB1, EIF3I, ASB8, CYP1A2, ENAH, HTRA1, CYP2C9, YWHAZ, ACTC1, DNAL4, KCNN4, NDUFA10, GPX7, THY1, EYA1, RAB1B, PRKCB, PICALM, EFS, TSN, ATXN10,
APLP2, TTC4, PEX19, MMADHC, CCNI, ERMP1, TXNRD3, PPP2CB, COX7A1, CCKAR, GSTM3, DSP, AIP, ANXA10, HDAC2, VOPP1, CTSB, HS3ST1, EFHD1, HLA-F-AS1, PRCP, DYNLT1, KCNG1, H2BC5, PCDH7,
IMPACT, GPN1, STEAP3, PPP1CA, COLEC10, KRTAP1-1, CLEC4M, ACTA2, IL27RA, TSPO, PDE2A, PCOLCE, PPIH, PLPPR1, ART1, PRAME, HBB, DLG3, RPS6KA6, PON1, GOT2, DLEU1, SEPTIN7, ACKR5, PPFIA4,
HLA-DMA, BRD3OS, KDSR, NCBP2, PAK2, NDRG2, MAF, BGN, UBE2L6, HMGB2, CYP3A4, MTREX, ZDHHC4, DOK2, SPOP, ATRAID, GLRB, CYP26A1, PJA1, CMPK1, ADAMTS2, COPS3, CCND3, EDAR, LASP1,
TPD52L1, MACROD1, LGI2, QRSL1, CCL23, F12, CYP3A43, KLRG1, SRF, RAB25, GABRA4, ITGA10, MLX, RANBP1, APOBEC3C, APOF, TCN2, FYN, THBS3, CAPZA2, MRPL11, SIPA1, AQP1, P4HA1, NDUFV2,
RRAGB, PEF1, RAP1A, H2BC9, SLC20A2, BID, FZD7, ZPR1, UBE2D3, GSTT1, RBM4, ALDH8A1, AK2, NFE2L3, BZW1, LINC01278, LRP5, PDHB, PTPRF, NFIX, PIK3C2G, GCNT2, TMSB10, SLC29A2, HNRNPC,
AZGP1, CSNK2B, TMEM185B, GTF2H5, IGFBP1

Gene list: BRD-K12440228
